Organism: Mus musculus
Source: Enrichr library RNAseq Automatic GEO Signatures Mouse
Set type: genes differentially expressed between conditions of a GEO RNA-seq study

Up-regulated or higher (250):
Ca13, Dclk1, Il6ra, Tmem178, Fosl1, CCL21C, Rab6b, Gm9115, Tnfrsf12a, Pdzrn3, Mmrn1, Epb41l3, Grik2, Abca1, Pcsk5, Ptpn5, Mall, Bmper, Gm10241, Snai2, Cyp11b1, Frzb, Colec12, Gm1818, Tshz3,
Tmed5, Slc39a14, Hao2, Ctsc, Vapa, Id2, Cyp4f18, LHFP, Chst11, Gvin-ps4, Fdx1, Mmp19, Ms4a4d, Arhgap15, Map6d1, Entpd1, Hpse, Fgl2, Tdh, Tafa2, Il1rl2, Nnmt, Tspan11, Dusp4, Inka2,
Cnn3, Wnt2, Mrgprf, Adamts9, Etf1, Ephx2, Acvr1, Eef1e1, Cfap69, Pitrm1, Ism1, Bmal1, Fam78b, Plaur, Prph, Gm11427, Adcyap1, Hr, Mrap, Sez6l, Msrb3, Ly6k, Srxn1, Tmem151b, Rnase4,
Map2k1, Nars1, Nampt, Tacc1, Kctd11, C4b, Avil, Adamts4, Fgf1, Slco1a1, Zdbf2, Flnc, Acly, Gpc4, Fgf2, Lynx1, Gm13394, Gm15280, Lhfpl3, Nfil3, Syne1, Popdc1, Ybx1, St3gal1, Spcs3,
Sfrp2, Abhd2, Tubb6, Ust, Adam8, Cd34, Parp3, Dse, Cast, Actn1, Tpm4, Slc25a5, Trf, Pappa2, Adgrd2-ps, Abi3bp, Hspd1, Cblb, Cerk, Ahsg, Klc1, Tars1, A730049H05Rik, Nxpe2, Slc19a2,
Tagln2, Ptrh1, St6galnac1, Got1, Lpcat3, Atp10a, Steap2, Brinp3, Ptprn, Vim, Ssbp2, Mgst1, Cp, Alas1, Pum3, Ugdh, Sv2c, Kif26b, Satb2, Ddx21, Sema5b, Slc7a1, Abhd5, Cplx1, Lrrk2,
Rab11fip1, Tmem35a, Ssr1, Trdc, Adamtsl5, Kcne4, Eef1a2, Rho, Spry3, Cd47, Hsd17b12, Maob, Il4ra, Rnf125, Slc7a8, Frmd5, Pi15, Calu, Il13ra1, Sgms1, Rrp12, H6pd, Map3k14, Lyve1, Gm9761,
Zfp365, Sh3gl2, Prune2, Pcdh7, Wnt10a, Pcyt1a, Mthfd2, Nr6a1, Sdc1, Gm12070, Ggh, Wsb2, Adgrg3, St6gal1, Vegfd, Stat3, Scn3b, Adam9, Rnf128, Tnfrsf11b, Sphk1, Cacna2d1, Itga5, Adamts1, Gm27029,
Rnf180, Sele, Cntnap2, Gprc5b, Cobll1, Tmx1, Msx2, Flrt2, Man2a1, Plac8, Lrp2, Slc38a4, Hgf, Hs3st1, Chp1, Msn, Ddx39a, Adamts3, Cd44, Efhd1, Osmr, AW551984, Pde10a, Aebp2, Eya4,
Hdc, Fgf7, Medag, Scd1, Ccdc30, Odc1, Tmem200a, Clcf1, Xdh, Foxc2, Pvr, Syt12, Sh3bp5, Grk5, Rnf182, Jazf1, Eif4e, Adh7, Vgll3, Procr, Ndrg1, Wdr1, Gabrb3, Them6, Dmbt1

Down-regulated or lower (250):
Ccdc125, Elmo3, Dcx, Hoxd3, Pcyt1b, Fzd7, Pou2f3, Tmem204, Irx3, Lzts1, Sall4, Neurl2, Rab19, Mmd2, Ushbp1, Chst3, Slc35f2, Ano4, Pdzd7, Cenpv, H2-Q2, Zfp750, Lmntd2, Col4a6, Col26a1,
Rgs11, Rtn1, Irf6, Zscan2, Septin4, Atp2a3, Slc27a2, Pald1, Cdcp1, Rad50, Vwa5b1, Ttc22, Gm7658, Mab21l4, Ttbk1, Btbd16, Erbb2, Fam78a, Ptprd, Trpc6, Zfpm1, Rgs3, Nme4, Susd1, Myh14,
Fbln7, Dipk1c, Noxo1, Adamts17, Nrep, Nr0b1, Hacd4, Wbp1, Fam81a, Dact2, Ocln, Cep164, Dennd2d, Tslp, Xpc, Cnnm1, Cphx1, Ggnbp1, Clec1b, Sirt3, Chrm4, Gm2316, Hsd17b2, Or2t48, Dbp,
Ca14, Prom2, Eef2k, Gm12254, Tex21, Nbl1, Tlr12, Gpr55, Rnaseh2b, Sh3rf2, Chrnd, Card10, Kcnh6, Apol7a, Rassf3, Pink1, Magi1, Dsg2, Plbd1, Slfn4, Clec2l, Cgn, Gm6108, Arpin, Cldn5,
Cdh1, Kcnk2, Aifm3, Evc2, Nrtn, Limch1, Amer2, Ntng1, Kcnq5, Alpk3, Trpv6, St14, Bnipl, Hdac11, Txnip, Mmp13, Eps8l1, Rgl3, Cxxc4, Plekhb1, Lmntd1, Zdhhc1, Fam171a2, Akr1c14, Fbp1,
Pgap6, Serpina3c, Pla2g5, Aqp1, Evpl, Rcsd1, Agbl5, Kdf1, Tex15, Lrat, Lrp13, Kcnip3, Srpx2, Serpina5, Calml4, Plekha6, Cox7a2l, Tmem8b, Sema3g, Gpc3, Gm21013, Cnksr1, Abca4, Zfp277, Epcam,
Bcas3, Fndc5, Hexim2, Fancc, Prdm6, Tcf21, Syngr1, Fgd5, Plekhg3, Sectm1b, Cul9, Grb7, Mafa, Vwa2, Atp6ap1l, Dock6, Plekhd1, Cdc50b, Sftpc, Tgfb3, Cbx2, Slc5a2, Itpkb, Cfap161, Cfap96,
Marveld3, Cybrd1, H2bc23, Sh3kbp1, Wscd2, Tox2, Fhip1a, Ank3, Anpep, Crb3, Colec11, 2610528J11Rik, Mpp3, Syt7, Celf3, Iqch, Rapgef4, Egfl6, Dhx34, 2810408A11Rik, Pygb, Lrrc17, Nectin1, H2-M2, Kif26a,
Camta1, Pkp3, Hsbp1l1, Capn6, Wnt9a, Exoc3l, Large2, Ctxn1, Bicdl2, Inhbb, Kcng2, Nudt17, Paqr6, Colgalt2, Hsd17b1, Efna1, Arhgef28, Raet1e, Cyp26a1, Rnf43, Celsr3, H60b, Ralgps2, Nap1l5, Gata1,
Cldn10, Csad, Cep131, Nrsn1, Krt12, Isx, Egfem1, Bcl11a, Serinc2, D630036H23Rik, Pierce1, Ankrd35, Lmo7, Rarg, Aff3, Ttll10, Mpped2, Hoxd4, Eps8l2, Hebp1, Nr1d1, Pde8b, Podxl2, Arhgef3, Bpifb4

Gene set: Retinoic Dispensable Somatic Ovary GSE94802 1
Study: GSE94802
